Gene set: CPC006 HT115 6H-BRD-A36630025-0.35
Species: Homo sapiens
Database: Enrichr library LINCS L1000 Chem Pert
Set type: genes differentially expressed after treatment with a drug or compound
Resource: https://clue.io/

Up-regulated or higher (62):
AHR AIMP2 ALOX5AP ANO10 APOC4 ARL1 ARL2BP ARMC9 ARSD ASGR1 ASGR2 ATP2B2 AURKA BAX BCAT1 BNIP3L BRCA2 BTN2A2 C1orf56 C6orf62 CARD8 CARTPT CAV2 CCKBR CCN2
CD84 CDC45 CDK10 CNPPD1 CREB3L1 CTNNA1 DBT DLEC1 EPS8 ETHE1 FGA FN1 GNAS GULP1 HCG4B HYMAI IGFBP1 ITGB3 KCTD12 KRT31 LILRA2 NOP14-AS1 NPRL2 NR2F6 NR3C1
NTRK2 NUP133 PMPCA PNLIPRP2 PRPF18 RARB RSU1 SSBP2 ST3GAL6 TNFRSF4 TUBB6 YJU2

Down-regulated or lower (109):
- MAPKBP1 (mitogen-activated protein kinase binding protein 1)
- DNMT1 (DNA methyltransferase 1)
- CD36 (CD36 molecule (CD36 blood group))
- NPC1 (NPC intracellular cholesterol transporter 1)
- PYY (peptide YY)
- ATP2A3 (ATPase sarcoplasmic/endoplasmic reticulum Ca2+ transporting 3)
- APEX1 (apurinic/apyrimidinic endodeoxyribonuclease 1)
- MGRN1 (mahogunin ring finger 1)
- ZNHIT3 (zinc finger HIT-type containing 3)
- CAPNS1 (calpain small subunit 1)
- KTN1 (kinectin 1)
- ATP2C1 (ATPase secretory pathway Ca2+ transporting 1)
- COG7 (component of oligomeric golgi complex 7)
- LSR (lipolysis stimulated lipoprotein receptor)
- COMT (catechol-O-methyltransferase)
- LEPR (leptin receptor)
- ATG3 (autophagy related 3)
- CRHR2 (corticotropin releasing hormone receptor 2)
- GYS1 (glycogen synthase 1)
- CD84 (CD84 molecule)
- COL5A1 (collagen type V alpha 1 chain)
- CYP4A11 (cytochrome P450 family 4 subfamily A member 11)
- EPAS1 (endothelial PAS domain protein 1)
- FAH (fumarylacetoacetate hydrolase)
- ZNF79 (zinc finger protein 79)
- INF2 (inverted formin 2)
- AQP1 (aquaporin 1 (Colton blood group))
- GRIN1 (glutamate ionotropic receptor NMDA type subunit 1)
- AGK (acylglycerol kinase)
- LRPAP1 (LDL receptor related protein associated protein 1)
- CTRB2 (chymotrypsinogen B2)
- SPATA6 (spermatogenesis associated 6)
- KCNQ2 (potassium voltage-gated channel subfamily Q member 2)
- ADGRG1 (adhesion G protein-coupled receptor G1)
- WASHC4 (WASH complex subunit 4)
- DAXX (death domain associated protein)
- CACNB1 (calcium voltage-gated channel auxiliary subunit beta 1)
- DUSP26 (dual specificity phosphatase 26)
- YKT6 (YKT6 vesicular SNARE protein)
- COQ8A (coenzyme Q8A)
- GSTZ1 (glutathione S-transferase zeta 1)
- ATP5MJ (ATP synthase membrane subunit j)
- CHRNG (cholinergic receptor nicotinic gamma subunit)
- APOC1 (apolipoprotein C1)
- TMEM161A (transmembrane protein 161A)
- CSGALNACT2 (chondroitin sulfate N-acetylgalactosaminyltransferase 2)
- PPIA (peptidylprolyl isomerase A)
- RNASEH1 (ribonuclease H1)
- EXT1 (exostosin glycosyltransferase 1)
- IFT74 (intraflagellar transport 74)
- SFRP1 (secreted frizzled related protein 1)
- PHKA1 (phosphorylase kinase regulatory subunit alpha 1)
- PXN (paxillin)
- OXCT1 (3-oxoacid CoA-transferase 1)
- ASB1 (ankyrin repeat and SOCS box containing 1)
- MPZL1 (myelin protein zero like 1)
- ZNF787 (zinc finger protein 787)
- COPS8 (COP9 signalosome subunit 8)
- HFE (homeostatic iron regulator)
- GDPD5 (glycerophosphodiester phosphodiesterase domain containing 5)
- DBH (dopamine beta-hydroxylase)
- KCNK15 (potassium two pore domain channel subfamily K member 15)
- ACTL7A (actin like 7A)
- CTSK (cathepsin K)
- SLITRK2 (SLIT and NTRK like family member 2)
- TBPL1 (TATA-box binding protein like 1)
- CTSB (cathepsin B)
- IRS4 (insulin receptor substrate 4)
- NPC2 (NPC intracellular cholesterol transporter 2)
- NUDT21 (nudix hydrolase 21)
- PPP2R5D (protein phosphatase 2 regulatory subunit B'delta)
- CACYBP (calcyclin binding protein)
- GAPDH (glyceraldehyde-3-phosphate dehydrogenase)
- ARFGAP1 (ARF GTPase activating protein 1)
- CHML (CHM like Rab escort protein)
- CDKL5 (cyclin dependent kinase like 5)
- CCL2 (C-C motif chemokine ligand 2)
- CKLF (chemokine like factor)
- GPATCH3 (G-patch domain containing 3)
- APPBP2 (amyloid beta precursor protein binding protein 2)
- GTF2A1 (general transcription factor IIA subunit 1)
- SKA1 (spindle and kinetochore associated complex subunit 1)
- RENBP (renin binding protein)
- CCNC (cyclin C)
- CRB1 (crumbs cell polarity complex component 1)
- BAHCC1 (BAH domain and coiled-coil containing 1)
- EIF1AX (eukaryotic translation initiation factor 1A X-linked)
- DDR2 (discoidin domain receptor tyrosine kinase 2)
- CAMK2B (calcium/calmodulin dependent protein kinase II beta)
- CTSG (cathepsin G)
- IGLL1 (immunoglobulin lambda like polypeptide 1)
- KCNN4 (potassium calcium-activated channel subfamily N member 4)
- PLK1 (polo like kinase 1)
- CNOT7 (CCR4-NOT transcription complex subunit 7)
- TEAD3 (TEA domain transcription factor 3)
- ARHGEF40 (Rho guanine nucleotide exchange factor 40)
- ITGB5 (integrin subunit beta 5)
- ATP6V0C (ATPase H+ transporting V0 subunit c)
- NRIP3 (nuclear receptor interacting protein 3)
- GPR37L1 (G protein-coupled receptor 37 like 1)
- ACTG1 (actin gamma 1)
- AAK1 (AP2 associated kinase 1)
- MRPL15 (mitochondrial ribosomal protein L15)
- CSF2RA (colony stimulating factor 2 receptor subunit alpha)
- CASP8 (caspase 8)
- EFCAB11 (EF-hand calcium binding domain 11)
- ELAVL1 (ELAV like RNA binding protein 1)
- CA12 (carbonic anhydrase 12)
- KLHL9 (kelch like family member 9)
